CPC006 SW620 6H-parthenolide-10.0
Homo sapiens, Enrichr library LINCS L1000 Chem Pert

Set type: genes differentially expressed after treatment with a drug or compound
Resource: https://clue.io/

Up-regulated or higher (59):
- AASS (aminoadipate-semialdehyde synthase)
- ABR (ABR activator of RhoGEF and GTPase)
- ACTG1 (actin gamma 1)
- ADH5 (alcohol dehydrogenase 5 (class III), chi polypeptide)
- AKAP8L (A-kinase anchoring protein 8 like)
- AKAP9 (A-kinase anchoring protein 9)
- ALDOB (aldolase, fructose-bisphosphate B)
- AOX1 (aldehyde oxidase 1)
- ARHGAP12 (Rho GTPase activating protein 12)
- ARHGAP19 (Rho GTPase activating protein 19)
- ASRGL1 (asparaginase and isoaspartyl peptidase 1)
- ATP6V0A1 (ATPase H+ transporting V0 subunit a1)
- AURKA (aurora kinase A)
- BCAS3 (BCAS3 microtubule associated cell migration factor)
- C1orf115 (chromosome 1 open reading frame 115)
- CCL25 (C-C motif chemokine ligand 25)
- CCND2 (cyclin D2)
- CDH3 (cadherin 3)
- CENPC (centromere protein C)
- CEP97 (centrosomal protein 97)
- CGGBP1 (CGG triplet repeat binding protein 1)
- CGREF1 (cell growth regulator with EF-hand domain 1)
- CH25H (cholesterol 25-hydroxylase)
- CHD5 (chromodomain helicase DNA binding protein 5)
- CUL5 (cullin 5)
- CXCR4 (C-X-C motif chemokine receptor 4)
- DDX18 (DEAD-box helicase 18)
- DICER1 (dicer 1, ribonuclease III)
- DTL (denticleless E3 ubiquitin protein ligase adapter)
- ECD (ecdysoneless cell cycle regulator)
- EHD1 (EH domain containing 1)
- FAM50A (family with sequence similarity 50 member A)
- GCAT (glycine C-acetyltransferase)
- GNA11 (G protein subunit alpha 11)
- GUF1 (GTP binding elongation factor GUF1)
- HSP90B1 (heat shock protein 90 beta family member 1)
- INF2 (inverted formin 2)
- ITGB3 (integrin subunit beta 3)
- LIN7A (lin-7 cell polarity scaffold A)
- MACROH2A1 (macroH2A.1 histone)
- MAGOHB (mago homolog B, exon junction complex subunit)
- MAP2K2 (mitogen-activated protein kinase kinase 2)
- MEIS3P1 (Meis homeobox 3 pseudogene 1)
- MELK (maternal embryonic leucine zipper kinase)
- NBR1 (NBR1 autophagy cargo receptor)
- PMEPA1 (prostate transmembrane protein, androgen induced 1)
- POLD4 (DNA polymerase delta 4, accessory subunit)
- PRKX (protein kinase cAMP-dependent X-linked catalytic subunit)
- PTK2B (protein tyrosine kinase 2 beta)
- PTMA (prothymosin alpha)
- SDC1 (syndecan 1)
- SMC1A (structural maintenance of chromosomes 1A)
- SYNGR3 (synaptogyrin 3)
- TALDO1 (transaldolase 1)
- TANC2 (tetratricopeptide repeat, ankyrin repeat and coiled-coil containing 2)
- TMEM258 (transmembrane protein 258)
- TSKU (tsukushi, small leucine rich proteoglycan)
- ZNF329 (zinc finger protein 329)
- ZNF586 (zinc finger protein 586)

Down-regulated or lower (51):
- CDC25B (cell division cycle 25B)
- FADS3 (fatty acid desaturase 3)
- HCG4B (HLA complex group 4B)
- ENPP1 (ectonucleotide pyrophosphatase/phosphodiesterase 1)
- PAFAH1B3 (platelet activating factor acetylhydrolase 1b catalytic subunit 3)
- ZNHIT2 (zinc finger HIT-type containing 2)
- ADAMTS7 (ADAM metallopeptidase with thrombospondin type 1 motif 7)
- ABHD2 (abhydrolase domain containing 2, acylglycerol lipase)
- FTSJ1 (FtsJ RNA 2'-O-methyltransferase 1)
- GP2 (glycoprotein 2)
- OTOF (otoferlin)
- CA14 (carbonic anhydrase 14)
- CALU (calumenin)
- AMDHD2 (amidohydrolase domain containing 2)
- ASGR2 (asialoglycoprotein receptor 2)
- CCND3 (cyclin D3)
- GAPDH (glyceraldehyde-3-phosphate dehydrogenase)
- CBFA2T2 (CBFA2/RUNX1 partner transcriptional co-repressor 2)
- QTGAL (queuosine-tRNA galactosyltransferase)
- COPB2 (coat protein complex I subunit beta 2)
- MBNL1 (muscleblind like splicing regulator 1)
- AMBN (ameloblastin)
- CAPRIN1 (cell cycle associated protein 1)
- BTC (betacellulin)
- BPIFA1 (BPI fold containing family A member 1)
- CDH17 (cadherin 17)
- PLEKHH3 (pleckstrin homology, MyTH4 and FERM domain containing H3)
- ITGA2B (integrin subunit alpha 2b)
- HSPG2 (heparan sulfate proteoglycan 2)
- AIF1 (allograft inflammatory factor 1)
- BCAT1 (branched chain amino acid transaminase 1)
- AKR1B1 (aldo-keto reductase family 1 member B)
- GRIN1 (glutamate ionotropic receptor NMDA type subunit 1)
- ARHGAP26 (Rho GTPase activating protein 26)
- CXCR5 (C-X-C motif chemokine receptor 5)
- ERG28 (ergosterol biosynthesis 28 homolog)
- ATF4 (activating transcription factor 4)
- OR2W1 (olfactory receptor family 2 subfamily W member 1)
- SKP1 (S-phase kinase associated protein 1)
- CDKN2D (cyclin dependent kinase inhibitor 2D)
- SPAG7 (sperm associated antigen 7)
- AOPEP (aminopeptidase O (putative))
- HMG20B (high mobility group 20B)
- ALOX5AP (arachidonate 5-lipoxygenase activating protein)
- ALDH3B1 (aldehyde dehydrogenase 3 family member B1)
- NOSIP (nitric oxide synthase interacting protein)
- CDC14B (cell division cycle 14B)
- LOC644450
- ZNF783 (zinc finger protein 783)
- ALDOA (aldolase, fructose-bisphosphate A)
- ATXN7L1 (ataxin 7 like 1)
